Organism: Homo sapiens
Source: Enrichr library LINCS L1000 Chem Pert
Set type: genes differentially expressed after treatment with a drug or compound
Resource: https://clue.io/

Up-regulated or higher (57):
KIF5C CDC40 CTRL DLEC1 FAM234B ARL6IP1 CACNG5 ATP11A UTP14A KRT12 AP3D1 DPT APBB2 SMNDC1 ZC3H7B CCDC106 LAP3 GTF2E2 FGF5 ZNF862 CA14 HNRNPH2 ATP2B3 B3GALT2 DNAI2
SH3BP5 CARMIL1 ATP2C1 ASXL2 B4GALT4 SIRT3 CHPF2 IL17RB HNRNPAB CTRB2 DLGAP4 BCLAF1 CBFA2T2 CRIM1 ADRA1A IQSEC3 AKR1B1 IL16 LLPH ADM SLC5A6 CACNG4 ALDH3A1 COX7C HEY1
HEMK1 GAPDH ARID4B ATP2B1 FBXL12 AURKA ZNF512B

Down-regulated or lower (52):
AKAP8 CD3E GINS3 DNAJC16 GPR107 FAP LINC00588 RNMT NBR1 MEIS3P1 MAP2K2 FTSJ1 CTSD MTMR7 NCK2 ANKRD2 C3 CNOT8 NCR3 DOCK6 CNOT3 CALM1 HCK AHCYL2 BCL6
IGHM OR10J1 KRIT1 APRT DCAF7 GNPDA1 CASP1 ELAVL1 KXD1 BIRC3 CRISP2 ACKR2 CDV3 HOXD10 ANK2 ADAR TEAD3 HSPH1 CCL22 MELK CCND3 IFI44L ITIH4 RFC2 RNPS1
AQP5 IGFBP1

Set: CPC008 HEPG2 6H-BRD-K33680967-10.0
